Novo Dna Methyltransferases Dnmt3B GSE70721 1
Mus musculus, Enrichr library RNAseq Automatic GEO Signatures Mouse

Study: GSE70721
Set type: genes differentially expressed between conditions of a GEO RNA-seq study

Up-regulated or higher (250):
Rdh12, Abhd2, Rnf208, Zmiz2, Cnnm2, Gm1980, Rmp24, Nat8f3, Pcbp2, Gm45038, Tle3, Arhgap23, Gm7451, Drp2, Usp26, Gm10479, Cramp1, Pprc1, Gm9742, Kcnd1, Tcof1, Ppt1, Zer1, BC005537, Fkbp1a,
Fgfbp1, Map1a, Plec, Usp42, Gm10257, B3gnt4, Rdh16, Sall3, Rpl10l, Prr12, Ncdn, Ppp2r2a, Zbed3, Myocd, Cd84, Tnfrsf13c, Pabpc1, Cep192, Mtss1, Helb, Rabl3, Faap24, Adh7, Gm38317, Nav1,
Ankrd23, 1700013H16Rik, Sf3b4, Xlr3c, Tcerg1, Pip5k1c, RP23-354L15.1, Rhox1, L2hgdh, AC132444.6, Tob2, Wdfy3, Mt4, Cluh, Tmprss11a, Klf3, Nynrin, Gm16363, Ulk1, Ccsap, Gsdmd, Slx4, Sall4, Vmn1r-ps128, Fbxl5,
Gm20302, Ssbp3, Huwe1, Uba1y, Crebbp, Tmc3, Reg2, Zfp809, mt-Nd1, Wdr44, Palld, Resf1, Egfl6, Gadl1, Plac1, Fmn2, Enpp3, Pnma6e, Gm43096, Sorbs3, Kif24, Zfp980, Zfp142, Prkcg, Hunk,
Srrm2, Kmt5a, Gm42927, Mx1, mt-Atp6, Tpk1, Parp14, Bud13, Nos1, Ahdc1, Kat6a, Pex11a, Neb, Pabpc6, Plekhg1, BC067074, Phrf1, Rin3, Clca3b, Ephb1, Per1, Stab1, 4930519F16Rik, Ankrd1, Wdr64,
GM21897, Prkcz2, 1700024J04Rik, G430049J08Rik, Nxf3, Znf41-ps, Hal, Tcf7l2, Peg3, Gramd1b, Or51ab3, Zfp600, Rbm44, Pnma5, Scml2, Gm14403, Gm17131, Fbrs, Acaa1b, Gm9800, Frs2, Pramel3c, Aox3, Thsd7b, Gm2004,
Pramel6, Rprd2, Mbnl3, Pdha2, Gm3362, Zfp808, AI481877, 2610524H06Rik, Camta2, Arhgef19, Rpl39l, Tsc2, Gm37102, Gm5141, Ecm1, Gm6445, Kmt2a, Atf7ip, Cish, Zfp951, Camsap3, Rarres1, Zfp36l2, GM21962, Zfp488,
Gm28438, Gm44521, Brdt, Dicer1, Tktl1, CN725425, Ubqln2, Arhgef12, Hsd3b2, Sema4d, Gm13230, Cort, Slmap, Usp17lc, Nlrp4f, Midn, Cnga4, Gab1, Cit, Pramel3b, Myrf, Gm14410, Zfp385a, Gm42669, Smyd1,
Ap1s3, Arhgef6, Gm9732, Dmrtc1c2, Spock1, Zfp936, Foxk1, Gask1b, Gm10330, Slc35g1, Abcc6, Pcgf2, Trpa1, Zfp973, Mep1b, Nova1, Larp1, Rnf126, Xirp2, Tmsb10b, Rbpms2, Gm13722, Zfyve26, Sema3g, Smok4a,
4930518I15Rik, Gm37988, Tmem201, Glis2, Rpl7-ps8, 1700030C10Rik, Ddr2, Tmem131l, Ccnk, Zfp997, Opcml, Rbm33, Adnp, Wnk2, Zfp932, Zfp978, Nhsl3, Dhx37, Ifitm3, Tcte2, C130073F10Rik, Mylk4, Gm17132, Usp17la, Cherp

Down-regulated or lower (250):
Eno1, Ooep, Tpi1, Serpinh1, Rnd1, Epha2, Ets2, H3c2, Ywhaq-ps3, P4ha2, Mageh1, Gm3765, Nanos1, Gm6043, Eif4a3l2, Gm8741, Acap1, H2bc18, Cd37, Dema1, H4c3, Rplp0-ps1, Mtf2, Idua, Psph,
H2bc6, Tmx1, Skil, Bloc1s2-ps, Wsb2, Txnip, Phlda3, Gm7334, Gm2897, Aldoa, H4c9, Galnt13, Nos3, Yipf4, Fndc5, Itm2c, Ppme1, Dgkd, Trappc6a, Gchfr, Gng10, Stag3, P4ha1, Wnt9a, H2bc7,
Irf8, Gm14429, Hps6, Zscan4f, Mybpc2, Nhlrc1, Ccdc71l, Nectin3, H4c17, Pde3b, Gm7488, Pnkp, Chst10, Dstyk, Ppp1r14c, Cxcl14, Wnt11, Cst3, Fam174a, 4921524J17Rik, Pgp, Tm6sf1, Ankrd50, Hbegf, Dap3,
Ngef, H2bc8, Dcph1, Mrps14, Ndufb8, Bloc1s3, Akip1, Cope, 3110040N11Rik, 2810459M11Rik, H2bc14, Timm13, Ppm1n, Mafb, H1f1, Ppm1m, Pafah1b3, Tmem168, Bmp2, 2810047C21Rik1, Wnt7a, Mboat2, Igfbp2, Dynlt2b, Hspb1,
Rhbg, Gm6710, Tmem117, Gpc2, Tcstv5a, Slc33a2, Gm5855, Inhbb, Rnf19a, Ankrd23, Tmem143, Pramel31, Btbd1, Pja1, Gm5586, Prrx2, Mif, Pkm, GM9747, Kank3, Wnt3a, Slc16a3, Slc37a4, Vps16, Egfl7,
Rnf225, Mttp, Il27ra, Rad9b, Eid2, Gm7993, Egln1, Lzts3, Mecr, Padi4, H4c8, Gcgr, Kcnj13, Narf, Rpl39-ps1, H4c11, Zfp42, Rlf, Ftl1, Nicol1, Acat3, Gm13935, Rcn2, Gpx4, Cbln1,
Wnt8a, Tmem106c, BC080695, Scamp1, Lrrc41, Gm11989, Frat2, Tmem70, Cd151, H3c13, Prss23, Gm13889, Anapc11, Tspo, Pgk1, Pfkl, Gm10193, Adad2, Clip2, Adamts19, Fitm2, Adgrv1, Slc25a11, Tmem92, Tcstv2b,
Spg21, Iqcc, Kdg4-ps1, Rps7, Nudt10, H2ac7, Nrcam, H3c6, H2ac8, H3c7, H2ac10, Svop, Col17a1, Pmel, Homer2, Hrk, Cyb5d2, Rbx1-ps, Rpl10, Boll, Zfp688, H2bc11, Gm10420, Eno1b, Gm8206,
Uqcrfs1, Oaz1, Tmem43, H3c15, Pdgfb, Tcta, Gm5254, Mus81, Tia1, Ccnj, Cks2, Garnl3, Vil1, Adgrg5, Zfyve16, Gm5308, Dppa5a, Gm12663, 1110032F04Rik, H2ac4, Zfp422-ps, Atp5mc2, Slc5a7, Rab34, Gpr27,
Pcyox1l, mt-Nd3, Ankrd37, Gramd4, Gm6560, Scn1a, Tmem132c, Armcx1, Slc38a5, Rpl6, Pop1, Rpl17, H2bc12, Akt1s1, Dpm1, Eno2, Ldha, Nat8f1, Apobec2, H4c1, Hsd17b1, Fzd1, Gja1, H2-D1, Fgfr3
